Set: CA-67-IB54_10uM
Species: Homo sapiens
Database: Harmonizome dataset NIBR DRUG-seq U2OS MoA Box Gene Expression Profiles
Description: Dose=10uM, (R)-N-(furan-2-ylmethyl)-2-(2-methoxyphenyl)-2-(2-oxo-1,2-dihydroquinoline-6-sulfonamido)-N-(thiophen-2-ylmethyl)acetamide, OGT (O-linked N-acetylglucosamine (GlcNAc) transferase) inhibitor targeting OGT (Novartis, 118634407)
Link: https://pubchem.ncbi.nlm.nih.gov/compound/118634407
Set type: drug perturbation
Association: gene-drug perturbation associations by differential expression of gene following drug perturbation
Measurement: gene expression by RNA-seq

Increased expression (39):
BUD31, RPLP1, TMSB10, RPL37, ZNHIT1, RPS21, RPS10, NDUFA3, UQCR11, MRPL40, SERF2, UQCRQ, RPL34, UBB, GSTZ1, COX6B1, COX8A, RPS29, RPS27, POLR2L, RPL41, UQCR10, RPS15, DHRS2, LAGE3,
ATP5F1E, C19orf33, RPS19, RNASEH2C, RSL24D1, METRN, ATP5MF, CCT7, STMN1, RPL27, C19orf81, RPS26, UBA52, RPL37A

Decreased expression (6):
KRTAP2-3, PMEPA1, FSTL1, COTL1, LAYN, EI24
